Organism: Homo sapiens
Source: Enrichr library LINCS L1000 Chem Pert Consensus Sigs
Set type: genes differentially expressed after treatment with a drug or compound
Resource: https://maayanlab.cloud/sigcom-lincs/#/Download

Up-regulated or higher (243):
FAP, CCL19, ENO3, HLF, SPHK1, SEPHS2, FBXO11, ARPP19, OXA1L, MT1HL1, MICALL1, FEZ1, SREBF1, MMD, ARHGDIB, CDH13, THBS1, PERP, GRB2, TSPAN7, SAMSN1, TVP23B, ELK3, TIMP3, TCEAL9,
FCGR2B, SOCS1, MMRN1, SLC39A8, EREG, SIKE1, CPS1, TMEM45A, GOLGA8H, SEC24A, ADORA2B, FRZB, CAV1, GGA3, KMO, SLC38A1, APOC2, IL18, KRT10, VSNL1, MCTP1, CLCA1, AKR7A2, APOC1, LEPROTL1,
LAP3, AP5M1, NUP85, HSD17B2, ABCG1, SRGN, MT1X, ICAM2, FASTKD3, SNRPG, DNAJC12, CLEC2B, SFN, TM2D3, SH3BGRL, ARID4A, ASGR1, NR3C1, SSX1, COL11A1, EVI2A, CSTA, ARMCX3, AHSG, CD163,
HOPX, HSPB1, FSCN1, ARHGAP15, SKP2, STAM, RIN3, N4BP1, IKZF1, RABGGTB, IL1R2, ZFAND6, DYNLT1, IFI44, CXCL9, RPS27L, ADGRG6, CXCL10, COMMD3, CGA, INA, FGL1, RFTN1, DIPK1A, SYT1,
RPS6KA5, IGFBP1, CCDC47, ADAMDEC1, PRKCQ, SMPDL3A, SYNGR2, YEATS4, MT1F, AGA, AKR1C3, CDK17, ISG15, SNCA, RHOB, TMT1A, ATP2B2, UBE2E1, EBI3, SLN, C1QA, KRT17, NETO2, C1QB, WDR7,
IMPA1, ARMCX6, RBM3, RUNX3, LYPD3, PDSS1, PRAME, CTBS, CDK2AP1, CRLF3, SNX11, CDH18, PLXNC1, ALCAM, LRRC8D, F2RL1, FADD, MCOLN1, CSF2RB, PBK, PIP, CXADR, MARCKS, RASA1, MT1H,
RTN1, ATP2B1, CRK, MTRR, RELB, PAQR3, ASGR2, LY96, BMI1, CLGN, RAPGEF5, STAB1, COMP, PRKACB, GCLM, GALNT1, DNASE1L3, CPB2, CNIH1, NCK1, RAB9A, F2R, MAGEA6, NAT2, MT1E,
MEF2C, CCR7, BEX3, EPB41L4B, FST, MAGEA12, SERPINF1, NMU, TRPM4, INSM1, BTBD3, CD4, SV2B, BMP2K, PRPS2, HOXD1, SWAP70, RASSF2, DKK2, S100A8, RAB33A, MAD2L1, SEC24D, MAGEA3, SNRPA1,
TIMM9, PCSK6, JAG1, SLC31A2, ABHD6, GALNT6, MGAT2, ELMO1, MX2, CCNE1, SEC23A, CLIC2, DCTN6, VCAM1, COQ8A, NEUROD1, ENPP1, GIMAP6, FAR2, KRT14, SLC35A3, PGF, DHRS2, CHN2, RP2,
KYNU, CYP26B1, S100A2, UGT2B17, RDX, IL32, ITGB4, MT2A, CP, PLEKHM1, PIR, TKTL1, PMP22, DAPK1, ZNF395, PCNA, UQCRH, DCK

Down-regulated or lower (248):
ACTG2, ADAMTS1, ADD3, ADGRL2, AGR2, AIDA, AMMECR1, ANXA2, APLP2, ARG2, ARPC1A, ASNS, ASRGL1, ASXL2, ATP6V1D, AUTS2, AZGP1, BAD, BPGM, BPHL, BUD31, C7, CACNA1D, CAPG, CAPN2,
CASP2, CD81, CDC42EP3, CDH16, CDH2, CETN2, CHAC1, CHL1, CKAP4, CLIC3, CNN1, CNOT4, COBLL1, COL1A2, COL3A1, COPS6, CREB3L1, CXCL1, CXCL2, CXCL3, CXCL6, DCN, DEFB1, DES, DIRAS3,
DNAJA3, DPYSL3, E2F2, ECHDC2, EEF1D, EFEMP2, EGR3, EIF1AY, EIF2S3, EIF5A, ELANE, ERP29, ESRP1, EYA2, FAM111A, FAXDC2, FBLN1, FBLN5, FCN1, FGF9, FHOD3, FIS1, FLRT3, FMO1, FMO2,
FMOD, FOXC1, FSTL1, G0S2, GABARAPL1, GABRP, GALNT3, GJA1, GMPR, GNAI1, GNAL, GNLY, GOLM1, GPD1L, GPI, GPM6B, GREB1, GSTP1, GSTT1, GULP1, GZMB, HAT1, HBB, HLA-B, HOXB2,
HSPA5, HSPA8, HSPB8, ID4, IFI27, IFRD1, IGFBP2, ITGA6, ITGB1BP1, JADE2, KDM5D, KLK11, KLK2, KLK3, LAMA3, LCN2, LDHB, LEF1, LGALS3, LRIG1, LTA4H, LTF, LUM, LYPD1, MALL,
MAP3K5, MAP7, MATN2, ME2, METTL9, MGP, MME, MMP12, MMP7, MNDA, MRPS2, MS4A3, MSL1, MSMB, MTMR11, MXRA7, MYLK, NCALD, NCAM1, NDN, NOTCH2NLA, NPIPB3, NPTX2, NPY, NRIP3,
OAT, OGN, OLFM4, P3H2, PAEP, PARVA, PBX3, PCCA, PCDH9, PDGFRA, PDIA6, PDZK1, PDZK1IP1, PDZRN3, PKD2, PLAT, PLBD1, PLPP3, PRDX2, PRKCA, PRKD1, PROM1, PSAP, PTCH1, PTGER3,
PTN, PUF60, PXDN, QPCT, RAB11FIP2, RAI2, RALB, RASA4, RBP1, RGS5, RHBDF1, RHCG, RHOBTB3, RPS4Y1, S100A10, S100A11, S100A12, SCGB2A1, SCNN1A, SELENOP, SEMA3B, SEMA4D, SEMA5A, SERPINA3, SERPINB1,
SERPINB6, SFRP1, SFRP4, SH3YL1, SIRT3, SLC16A4, SLC25A37, SLC4A4, SLIT2, SORBS1, SORBS2, SORL1, SOX9, SPOCK1, SPRR3, SRPX, SSPN, SST, ST14, STEAP1, STIP1, STK38, STT3A, STUB1, TAC1,
TACSTD2, TARBP1, TARP, TBL1XR1, TCFL5, TGFBR3, TLE4, TM7SF2, TMPRSS11E, TMPRSS2, TPM2, TRIB2, TRRAP, TSPAN8, TUBB2A, UCHL1, VDAC1, VLDLR, VPREB1, WNK1, WWTR1, ZNF586, ZNF83

Gene list: Deltorphin-Ii
